Set: MGS714 Murine age10wk heart frataxin KO v WT GSE31208
Species: Mus musculus
Database: Enrichr library SysMyo Muscle Gene Sets
Study: GSE31208
Set type: genes differentially expressed in disease samples or models against controls
Resource: http://sys-myo.rhcloud.com/

Down-regulated or lower (150):
0610009L18Rik, 2310040G07Rik, A430046D13Rik, Abhd18, Acot1, Acot13, Amy1, Angpt1, Ankrd63, Ano10, Apbb1, Armh4, Arrdc2, Art3, As3mt, Asb11, Asb14, Asb15, Asb5, Atcayos, Atp23, AW112010, Bambi, C330018D20Rik, Ca4,
Cabcoco1, Calr3, Cars2, Cd59a, Cenpv, Ces1d, Cfap119, Chac2, Cmc4, Cmtm8, Cox7a1, Cox8b, Cpt2, Cryba4, Ctnnal1, Dhrs7c, Dnajc28, Drc8, Ech1, Ednra, Eef1akmt1, Efnb3, Egflam, Ehhadh, Endog,
Eno3, Etfbkmt, Fahd1, Fitm1, Fmc1, Fxn, G0s2, Gm16793, Gm43672, Gmnn, Gpr22, Gstk1, Gstm7, H2az2, H4c8, Hhatl, Higd1a, Hjv, Hnmt, Hopx, Ift70a1, Ift70b, Ift81, Il15, Irs1,
Kbtbd3, Kcna5, Kcnip2, Khdrbs3, Klhl23, Klhl40, Krt222, Lgals4, Lppos, Lrg1, Lrrc3b, Lrtm1, Lypd8l, Maob, Mcee, Mettl23, Mmaa, Morn2, Mov10l1, Mpv17, Mrpl36, Msrb2, Mtfp1, Mtr, Mybpc2,
Mylk4, Myot, Ndufaf4, Ndufs4, Nkain4, Nudt7, P4htm, Pdp1, Pfkfb1, Pik3r1, Pkd2l2, Pkig, Pla2g5, Plin5, Ppm1k, Ppp4r2, Pxmp2, Rbfox1, Rgs2, Rpl3l, Rsrp1, Rtn2, Rtn4ip1, Scara5, Selenbp1,
Sgo2a, Sh3rf2, Shld1, Slc22a5, Slc25a26, Sln, Smim26, Smim8, Smoc2, Stard10, Strip2, Svip, Tcaim, Tcim, Tfpi, Thbd, Timp4, Tmod4, Tnni3k, Tnnt1, Tppp, Trmt5, Vtn, Yipf7, Zfp383
